CPC003 HCC515 24H-ici-199,441 hydrochloride-10.0
Homo sapiens, Enrichr library LINCS L1000 Chem Pert

Set type: genes differentially expressed after treatment with a drug or compound
Resource: https://clue.io/

Up-regulated or higher (56):
GNB5, CDK2, NAXD, ITCH, HUS1, CDH3, CFAP45, GHR, CHRND, CLPX, FN1, EP400, CHD5, POLD4, CA12, CLN5, CLASP2, CA5BP1, ELP4, CBFA2T2, ANK1, CIZ1, CTAGE11P, NOTCH1, GMNN,
CHRNG, TMEM161A, BIN3, ABCB6, CLCN7, HLA-F-AS1, CHRDL1, CRISP1, BUB1, TMEM109, CLTA, DNAJC9, KCNK15, CDKN2A, FBXO24, CRYGC, MAMLD1, RENBP, ARHGAP28, DLGAP1, QTGAL, DSTNP2, FRS2, CAPN9, ATN1,
DLGAP4, ARID4B, ABL1, CRYGB, ABR, HDGFL3

Down-regulated or lower (29):
PPIA, ITGB3, COA1, NR2F6, GFI1B, RARB, ADSL, BCL6, GATA3, HEATR1, CCNF, CNPY2, ATF4, HUS1, NPM1, SHB, DCAF11, PNLIPRP2, NOS3, ADCK2, ST3GAL6, PMPCA, EMC7, TAF1D, EPS8,
PMP22, CLDN7, NMT1, HUNK
